MAS1L knockdown 96h A375
Homo sapiens, Enrichr library L1000 Kinase and GPCR Perturbations

Set type: genes differentially expressed after knockdown, knockout, mutation or overexpression of the named gene
Resource: https://clue.io/

Up-regulated or higher (300):
ARFGAP3, NTRK1, HOXD9, NOL10, TBL1Y, PHF7, SNX19, L2HGDH, MED18, PIP4K2B, GRAP2, FAM182B, COLEC10, DDX51, MAP2K5, SNRNP70, HS3ST3B1, GNPDA1, RIOK3, NR1D2, NUDT6, TRRAP, TRAP1, PJA2, CYP2R1,
KCNJ14, SGCE, ALX4, TBX19, STAM2, LCOR, PSG11, BMP10, SLCO5A1, PCDHA6, MYO7B, VPS52, CERNA1, IRF4, BTN2A1, MRPS18C, ADRB3, TRPC2, GFUS, CDADC1, ZNF778, CFAP410, RGS10, CRADD, PPIEL,
EDA, HERC6, IRGC, IRF5, SARDH, TPD52, LHX5, TMA16, FOXC2, PCDHA3, MTREX, CSNK1G1, PEX1, HYDIN, B4GALT1, GJA3, ZNF460, RCBTB1, SWAP70, CTNNA1, FOCAD, SIT1, FGF23, PEX11A, IL17RB,
CCDC70, GRIK2, COBL, CGRRF1, ELAC1, ODF1, TMCO6, SLC24A1, RNF31, PDGFA, NLGN3, RNASE3, RSPH14, OR2F1, TLR6, SPAG8, APC2, ZBTB25, RALGPS1, MFN2, NFYA, RAD50, RDX, SIKE1, RGS6,
ADPRH, ASPH, BBS4, MMP8, DLX2, HS3ST3A1, GRIP1, KRT12, FGF5, RSF1, CNR1, SELL, PCBP3, SERPINA5, ZNF710, CADM3, MYT1, QTMAN, ALDH1L1, KIAA0586, LRP3, SEMA3A, GPD2, KCNK5, SLC25A30,
PPP3R1, WSCD2, ZNF343, DLX6, HLCS, SMAD2, LNPEP, RASGRP2, SCYL3, DHX38, CD28, RPS2P45, IL12B, GPATCH1, CPLANE2, SMG6, KRTAP5-9, CEP192, HABP4, TMEM248, IL4, CD68, MTA1, LRRC14, WWOX,
ZNF767P, NMRK1, STIM1, HDAC11, ZNF518A, STAG3L4, DCLRE1B, UST, TNP1, ADAMTS7, ACSL4, LRRC1, LINC01558, DENND2A, CAMK4, CADM4, KIAA0087, H2AC15, TRDMT1, LMBR1L, SERHL2, CCDC93, ARHGDIG, LILRA5, STK4,
LOC100129648, TICAM1, ABCA6, RFC1, FHOD3, TMEM238L, NIPSNAP1, IKZF2, BMP7, SPTLC2, XRCC6, TJP1, LY6G6E, DHX34, CT62, PRO2012, SIX6, PAX3, BCL2A1, MLLT10, TCF7L2, CYP2W1, WSCD1, ZFAND5, SPATA6,
GLE1, TOMM70, SLC6A7, LBX1, GBP2, CAPN5, ARNT, AHI1, CIZ1, ADAM20, CMKLR1, BDKRB1, SMA4, FSHB, DOCK3, ZBTB6, MYH15, DBP, AP1S1, PLCB1, PSMD5, PGGT1B, ZNF277, OR7C1, CCNP,
DHX29, MAMLD1, SOAT2, USP39, TUBGCP2, OR52A1, GOLGA1, NUMA1, ARK2N, IL7, OLIG2, RPL7, TMEM231, MSI1, ARFGEF2, SPPL2B, ADCYAP1R1, PKD2L2, CA5A, CDKL2, NOS3, PIK3C2G, HDHD5, LRRC42, SLC30A3,
STEAP1, DDX60, PCDHA5, GAN, ASMT, TEDAR, SMAD4, PITPNM3, ADAM22, BET1, BNIP1, TMEM94, TCAF1, STX2, DTWD1, TIMM8A, MAST1, LILRB1, LOC100130331, F7, MANEA, KLF17P1, ZNF221, PTCH2, GPN3,
ADAM8, OARD1, RBFA, EFCAB6, CEP112, ST3GAL5, SLITRK3, EXD2, LILRA2, KLHL22, SDHAP1, PRKAR1B, SCO2, SMC3, P2RY2, LCP2, CHL1, SP1, CHRNA4, CELF2, SRD5A1, NR2C2, PCYT1B, TBX21, POT1

Down-regulated or lower (300):
KBTBD4, PBX2, MMP24, SLC18A1, POLG, TGDS, PI4KB, SLC34A1, ADH5, NCLN, COPS7B, ZC3H15, CIC, EEF1A1, ATP5PO, VCL, GTSE1, ARNT2, MOS, METTL1, SH2B2, C5orf22, SGTA, CACNA1B, GRP,
ADGRE3, SLC23A2, AUP1, ZNF362, CELA3B, EPB41L4B, VGF, E2F1, SMNDC1, LSM2, BABAM1, IFNGR2, HSD17B7, BRF1, RPS18, MAPKAPK2, PHLDB1, TMEM183A, RFC3, MAD2L1BP, TMEM74B, GAL3ST4, PBRM1, PHC3, EPB42,
DDIT3, JUP, ZNF41, RPL3, PLIN2, INTS6, LGALS13, RBP3, ARR3, RPS24, GTF2IRD1, PIGC, CYRIB, POLR2K, TXNRD2, PDGFB, NDUFB3, KIAA0319L, AZGP1P1, TFAP4, CELA2B, SLC2A4, PTPRN, SEMA6C, ABT1,
PBK, NFS1, RUNDC3A, GPR162, MUC5B, AAAS, ADM, ID2, ADAM7, RBM6, RPS25, CHD3, NAB1, PRSS53, HMGXB3, VAC14, SPHK2, ALB, CYP4A22, H2AP, MAPK1IP1L, APLP2, METTL5, MUC6, FZD9,
DNM1L, MYO3A, SPTBN4, EEF1B2, ATP6V1A, CLN6, RPL7A, GPR137, KCNG2, C13ORF41, DONSON, PGS1, CSNK2B, LOC100131825, MRPS14, EXOC6B, HDAC7, CDH16, MPDU1, TAOK1, PLEKHA5, SERINC1, CPA1, SNPH, TES,
GLDC, PPM1B, TMA7, NR2C1, SCD, GEMIN6, CCDC57, WBP11, GPRC5B, EXO1, CLPS, SYNJ2, EPN1, CREB5, CARTPT, CAPN11, PNLIPRP1, ATF7IP, PCDHB11, COPS8, RBM4B, GLRX3, RGL2, SNTB2, SCLY,
RHCE, RAP2B, HCRT, OAS3, FBXW7, AAGAB, H2BC6, SLC16A1, RPS14, CDKL5, NRG1, CST2, FBXO21, PIGQ, OCEL1, ECT2, EXT1, DEFB126, LARS2, AGRN, PLEKHM1, TRPC7, NOX5, HLA-DRB6, NECTIN1,
ZBTB7A, KRT37, HSPH1, BCL9, SCGB1D2, TOP3A, EDDM3A, RPSA, KSR1, ADGRD2, ZNF384, TTBK2, RPL19, VTI1B, SCGB2A1, AFF1, PTGER3, PIDD1, FASTKD2, TM2D1, CHST8, MTIF2, ZNF197, BAIAP2L2, MRPL9,
COG2, SNRPC, ATXN2L, FURIN, ISG20L2, USP21, VPS37C, C5orf15, TIMM9, NR2F6, THOC5, VIM, AMBRA1, PDHA1, GPR35, SLC9A2, STAT6, CELA2A, TENT4A, CDT1, DNA2, NSDHL, RAD54L2, MYO19, MTMR10,
APBB1, PSG7, SUPT7L, OSBPL2, GPD1, CALCR, STK11, TMEM158, UBE2O, PSMB10, SARS2, NIPBL, SMPD1, CHRNB1, ZKSCAN7, RPL37, ASAH1, RFTN1, THOC7, RPS6, HOXB2, IL22, FLJ11710, GRIP2, BORCS8,
FKBP4, CDC27, NSL1, ATF7IP2, ATP5PD, KCTD7, LSAMP, LDLR, PPT2, MRPS31, NPPA, OR12D3, MDM4, DAPP1, GSK3A, MRPL13, CCDC51, SNX5, SLC9A6, COX5A, MISP, GNL3LP1, RPL32, VEZT, CRACDL,
TAPT1, HYMAI, RPLP0, RPS3A, NCAPH, OR1E1, ELF2, APOL1, FOXE3, SEL1L3, FKBP6, PIN4, ITSN2, EPB41, NUFIP1, TCF15, PLK4, LINC02249, YARS2, TMBIM4, RNF19B, CHRNA10, DNAH2, RTL8A, SLC38A1
